# Demeclocycline_NCI-H2347

Organism: Homo sapiens
Source: Harmonizome dataset Tahoe Therapeutics Tahoe 100M Perturbation Atlas
Set type: drug perturbation
Association: gene-drug perturbation associations by differential expression of gene following drug perturbation
Measurement: gene expression by RNA-seq

Demeclocycline perturbation in NCI-H2347 cell line (Tahoe Therapeutics)

Increased expression (100):
- HSP90B1 (heat shock protein 90 beta family member 1)
- HSP90AA1 (heat shock protein 90 alpha family class A member 1)
- HSP90AB1 (heat shock protein 90 alpha family class B member 1)
- FTL (ferritin light chain)
- TPT1 (tumor protein, translationally-controlled 1)
- NPM1 (nucleophosmin 1)
- ZSWIM6 (zinc finger SWIM-type containing 6)
- HSPA5 (heat shock protein family A (Hsp70) member 5)
- ITGA2 (integrin subunit alpha 2)
- CANX (calnexin)
- SAMD4A (sterile alpha motif domain containing 4A)
- EIF1 (eukaryotic translation initiation factor 1)
- HNRNPH1 (heterogeneous nuclear ribonucleoprotein H1)
- APLP2 (amyloid beta precursor like protein 2)
- PABPC1 (poly(A) binding protein cytoplasmic 1)
- CALM2 (calmodulin 2)
- PLOD2 (procollagen-lysine,2-oxoglutarate 5-dioxygenase 2)
- GBE1 (1,4-alpha-glucan branching enzyme 1)
- ABTB2 (ankyrin repeat and BTB domain containing 2)
- HNRNPU (heterogeneous nuclear ribonucleoprotein U)
- HNRNPA2B1 (heterogeneous nuclear ribonucleoprotein A2/B1)
- NAP1L1 (nucleosome assembly protein 1 like 1)
- CALM1 (calmodulin 1)
- RPS8 (ribosomal protein S8)
- CTNNB1 (catenin beta 1)
- LAMB3 (laminin subunit beta 3)
- ELL2 (elongation factor for RNA polymerase II 2)
- ABL2 (ABL proto-oncogene 2, non-receptor tyrosine kinase)
- RPS3 (ribosomal protein S3)
- GOLGB1 (golgin B1)
- PPP1R15A (protein phosphatase 1 regulatory subunit 15A)
- EFNA5 (ephrin A5)
- FHIT (fragile histidine triad diadenosine triphosphatase)
- HMGB2 (high mobility group box 2)
- RPL37A (ribosomal protein L37a)
- ENO1 (enolase 1)
- SQSTM1 (sequestosome 1)
- HSPA8 (heat shock protein family A (Hsp70) member 8)
- ARIH1 (ariadne RBR E3 ubiquitin protein ligase 1)
- BRD2 (bromodomain containing 2)
- HNRNPC (heterogeneous nuclear ribonucleoprotein C)
- RPS12 (ribosomal protein S12)
- SIPA1L1 (signal induced proliferation associated 1 like 1)
- ADM (adrenomedullin)
- INTS6 (integrator complex subunit 6)
- RPL9 (ribosomal protein L9)
- MT2A (metallothionein 2A)
- TFPI2 (tissue factor pathway inhibitor 2)
- SMAD3 (SMAD family member 3)
- PRKCA (protein kinase C alpha)
- KIAA1217 (KIAA1217)
- AHNAK (AHNAK nucleoprotein)
- EEF2 (eukaryotic translation elongation factor 2)
- RPL12 (ribosomal protein L12)
- RPS29 (ribosomal protein S29)
- SKP1 (S-phase kinase associated protein 1)
- TTC3 (tetratricopeptide repeat domain 3)
- POLR2A (RNA polymerase II subunit A)
- MCL1 (MCL1 apoptosis regulator, BCL2 family member)
- SDC4 (syndecan 4)
- UPP1 (uridine phosphorylase 1)
- DTNA (dystrobrevin alpha)
- RPLP2 (ribosomal protein lateral stalk subunit P2)
- CSNK1A1 (casein kinase 1 alpha 1)
- ZBTB38 (zinc finger and BTB domain containing 38)
- RPS27A (ribosomal protein S27a)
- TJP1 (tight junction protein 1)
- HDAC9 (histone deacetylase 9)
- PARP14 (poly(ADP-ribose) polymerase family member 14)
- SGMS2 (sphingomyelin synthase 2)
- G0S2 (G0/G1 switch 2)
- SPSB1 (splA/ryanodine receptor domain and SOCS box containing 1)
- PRRC2C (proline rich coiled-coil 2C)
- AGAP1 (ArfGAP with GTPase domain, ankyrin repeat and PH domain 1)
- EXT1 (exostosin glycosyltransferase 1)
- RAD51B (RAD51 paralog B)
- DNAJC5 (DnaJ heat shock protein family (Hsp40) member C5)
- DSPP (dentin sialophosphoprotein)
- RABGEF1 (RAB guanine nucleotide exchange factor 1)
- RPS6 (ribosomal protein S6)
- ANO6 (anoctamin 6)
- IMMP2L (inner mitochondrial membrane peptidase subunit 2)
- EIF3A (eukaryotic translation initiation factor 3 subunit A)
- TXNIP (thioredoxin interacting protein)
- MX1 (MX dynamin like GTPase 1)
- RPS17 (ribosomal protein S17)
- HIVEP2 (HIVEP zinc finger 2)
- RPLP0 (ribosomal protein lateral stalk subunit P0)
- SET (SET nuclear proto-oncogene)
- CTBP2 (C-terminal binding protein 2)
- KDM2A (lysine demethylase 2A)
- SPTAN1 (spectrin alpha, non-erythrocytic 1)
- TACSTD2 (tumor associated calcium signal transducer 2)
- RPL11 (ribosomal protein L11)
- ARHGAP5 (Rho GTPase activating protein 5)
- HSPA9 (heat shock protein family A (Hsp70) member 9)
- SEC31A (SEC31 homolog A, COPII component)
- JUN (Jun proto-oncogene, AP-1 transcription factor subunit)
- CD44 (CD44 molecule (IN blood group))
- USP53 (ubiquitin specific peptidase 53)

Decreased expression (100):
FN1 POTEF GAPDH NPEPPS HMGA1 ERO1A TMSB10 FAM3C LPP RBPJ TFG ADAM9 LIMCH1 LOC112694756 CD2AP KMT2E ITCH TMSB4X PGK1 HIF1A PKM S100A6 STRN3 UBA6 SLC5A3
CCNL1 RNF145 PPDPF ITGB1 MAL2 ARHGAP29 FBXO32 TMEM123 MYH9 VEGFA FTH1 SEMA3B EPCAM KRT8 FUT8 LMAN1 PLAU ACTG1 KRT7 IGFBP3 LY6E GRB10 MBOAT2 SCD FAM162A
EIF4G2 PRRC1 CPNE8 ZFP36L1 P4HB CDC73 MRPS6 FXR1 ADAR COPA ATP5F1B SEMA3A MSMO1 QKI CDC50A CD46 F3 ABCA1 USP3 MYO6 HLA-A CTSD GPRC5A SOX4 CCND1
SPINT2 NFKBIA CAPN2 SETD5 PTBP3 NRIP1 SREK1 GNAS TRAM1 TAPBP PFN1 WTAP ACTN4 PLEC CDK17 PTP4A2 CD47 MAP4K5 FOSL1 RASA2 FNDC3B CAPZA1 MARCHF6 PIAS1 RIPK2
